# PNPO

Organism: Homo sapiens
Source: Enrichr library LINCS L1000 CRISPR KO Consensus Sigs
Set type: genes differentially expressed after knockdown, knockout, mutation or overexpression of the named gene
Resource: https://maayanlab.cloud/sigcom-lincs/#/Download

Up-regulated or higher (248):
A2M, ABHD2, ACAA1, ACACA, ACD, ACTA1, ACTA2, ACTC1, ACTG2, ADAM19, ADAM9, ADD3, ADM, ADORA2B, AKAP1, AKR1B10, AKR1C1, AKR1C3, ALCAM, ALDH1A1, ALDH3A1, ALDH5A1, AMIGO2, AMPD3, ANXA1,
AQP3, ARID5B, ATP11B, ATP1A2, ATP2A2, BGN, BHLHE41, BIN1, BRD3, BTBD3, CAB39, CAMK2N1, CAMP, CBX1, CCN2, CCP110, CD247, CD9, CEACAM5, CEACAM6, CEP55, CETN2, CHST15, CKM, CLCA2,
CLIC3, CNTRL, COL1A2, COL2A1, COL4A1, COL4A2, COL4A3, COL4A6, COL6A1, COL6A3, COL7A1, CPS1, CRISP3, CRYBG1, CSF2RB, CST7, CYTL1, DDX3Y, DESI2, DHFR, DHRS3, DKK3, DLK1, DNAJB6, DPYSL3,
DVL3, EIF1AY, ELP1, EPHB2, EZR, FARP1, FASN, FBN2, FBP1, FBXO21, FBXW2, FERMT1, FGFR3, FHL1, FOXF1, FSTL1, GABRP, GPI, GSTP1, HELLS, HILPDA, HMGCS2, HNRNPA3, HNRNPL, HOPX,
HSD17B4, HSDL2, ID1, IDH2, IGFBP2, IGFBP4, IGFBP5, KANK1, KCNJ15, KCNJ16, KCNN4, KDM1A, KDM5D, KIF11, KIF20A, KLK11, KRT13, KRT5, KYNU, LDB3, LIG1, LIMA1, LIMCH1, LMNB1, LMO4,
LOXL2, LPCAT1, LPP, LTB, LYZ, MAL, MAOA, MCM6, MEF2C, MGP, MME, MMP7, MMP9, MSMB, MT1X, MTUS1, MUC5B, MYBL1, MYBPC1, MYH10, MYL2, MYOF, NASP, NBEA, NEBL,
NEDD9, NFATC3, NOTCH3, NQO2, NR2F1, NR2F2, NTRK2, NUSAP1, OLFM4, P3H2, PAPSS1, PAX5, PCNA, PDE9A, PDLIM3, PGD, PGGHG, PKIA, PLCG1, POU2AF1, PPP1R3C, PRDX1, PROM1, PRPF4, PSIP1,
PTCH1, PTHLH, PTPRK, PYGB, RAI14, RARRES1, RASSF2, RHOB, RPS4Y1, RPS6KA5, RRBP1, RXRA, S100A11, S100A12, S100A7, S100A8, S100P, SCD, SCGB1A1, SDC1, SEC14L1, SEC14L2, SERPINB3, SERPINB5, SERPINE2,
SFRP1, SFTPA2, SH2B2, SIRT3, SKP2, SLC23A2, SLC35F2, SLC5A6, SLPI, SNCAIP, SNX5, SOBP, SOX9, SPARC, SPEN, SPOCK1, SPRR3, SRC, ST6GAL1, STK39, TACC1, TACSTD2, TBX3, TCAF1, TGM2,
TLE4, TMEM100, TMSB15A, TNNC1, TNNI2, TNS3, TOR3A, TOX, TP63, TPM2, TRAF3, TRIM29, TSPAN1, TTC3, TTN, UCHL1, VDAC1, VWF, WEE1, WFDC1, WNT5A, ZMYM2, ZNF185

Down-regulated or lower (243):
AAMDC, ABCA8, ACSS3, ADAMTS5, ADGRL4, ADRA2A, AGTR1, AHNAK2, AHR, ALG8, ANK2, ANKRD10, AP1S2, ARL4A, ARMCX1, ARPP19, ASPN, ASS1, ATF3, ATP5F1C, BAG2, BANP, BEX3, BEX4, BST2,
C1D, CAVIN3, CCL11, CCL13, CCL20, CCL4, CCL8, CCR2, CD36, CFB, CGRRF1, CHAC1, CHIC2, CHL1, CHST12, CLDN1, CLEC2B, CLGN, CLIC2, CNIH4, COL10A1, COL11A1, COL14A1, COMP, CPB1,
CPVL, CRBN, CTH, CTSK, CX3CR1, CXCL10, CXCL11, CXCL12, CXCL14, CYBRD1, DCLK1, DCN, DCTN4, DDIT3, DHRS2, DNAJC12, DPM1, DPYD, DYRK3, ECM2, EGR1, EGR3, EIF1AX, ELOB, EMC3,
EMX2, ENPP1, EPYC, ESR1, ETS2, EVI2A, F13A1, F2RL1, FAM110B, FAM117A, FGL2, FLG, FNDC3A, FOSL2, FRS2, GAB2, GAS6, GATA6, GBP2, GCG, GCH1, GFPT2, GNAS, GNG11, GOLT1B,
GREM1, GULP1, HAL, HERC5, HERC6, HIPK3, HLA-DPB1, HSPA1A, HSPA6, IFI27, IFI35, IFI44, IFI44L, IFI6, IFIH1, IFIT1, IFIT2, IFIT3, IL6, IL6ST, IRF9, IRX5, ISG15, JMJD6, KDM6A,
KHDRBS3, LAP3, LMCD1, LRRC15, LSM5, LY96, MAFB, MAN1A1, MAP1LC3B, MBP, MCTP1, MED21, MEX3C, MFAP5, MOCOS, MRPS30, MS4A4A, MS4A6A, MT1M, MX1, MX2, MXRA5, MYO1B, MYO5A, NAV3,
NELL2, NLGN4X, NPY1R, NR1D2, NR4A2, NSG1, NVL, OAS1, OAS2, OAS3, OASL, OGFRL1, OLFML3, OMD, OSER1, PAK1, PDCD10, PDGFRL, PDLIM4, PDZD2, PEA15, PEG3, PFDN4, PHYH, PLAT,
PLXNC1, PPP1R15A, PRDX2, PRKAR2B, PSMA6, PTGER3, PTP4A1, PTS, PTX3, PYCARD, RAP1GAP2, RARRES2, RCHY1, REPS2, RGS1, RIPK2, RNF139, RNPS1, RSAD2, SAMHD1, SCAND1, SCG5, SCUBE2, SCYL2, SERPINA5,
SERPINI1, SF3B5, SFRP4, SIAH2, SLC19A2, SLFN12, SMAD1, SMC1A, SMPDL3A, SPINK1, SST, ST6GALNAC5, STAM, STEAP1, STK10, STK26, STMN2, STX4, SUCO, TAC1, TDO2, TENT5A, TENT5C, TFPI2, THBS1,
THBS2, TLR7, TMEM158, TNFAIP6, TNFSF4, TOX3, TSPYL1, TSPYL5, UBE2E1, UBFD1, USP6NL, VLDLR, WT1, WTAP, XAF1, ZFPM2, ZNF165, ZWILCH
